Organism: Homo sapiens
Source: Harmonizome dataset Tahoe Therapeutics Tahoe 100M Perturbation Atlas
Set type: drug perturbation
Association: gene-drug perturbation associations by differential expression of gene following drug perturbation
Measurement: gene expression by RNA-seq

Increased expression (100):
NALF1, NKD1, SPAG9, NAMPT, HNRNPC, RIGI, PTK2, ROBO2, PCBP2, ZC3HAV1, LMO7, FN1, NAV2, OGA, MYCBP2, HNRNPD, PRKCA, HERC4, MGAT5, ITGA2, ZBTB20, CDH13, HIVEP2, PTMA, EFNA5,
PITPNC1, FNDC3A, RPL26, KDM2A, GMDS, PRKD3, LSAMP, SH3KBP1, ENO1, SLTM, AKAP9, CD109, AOPEP, RSF1, IMMP2L, NFAT5, PIBF1, SRGAP1, ELL2, PSD3, APP, YWHAG, TXNRD1, PARD3, FNIP1,
CTNNA1, SERPINE1, LAMA4, LDHA, KMT2C, ATP9B, EXT1, KTN1, CUX1, ATXN1, TAF15, CANX, LPP, ZNF292, AKAP13, SRPK2, PDLIM5, RPL23, PDE3A, ARID2, TCF12, SLC2A13, PRELID2, SMC5, CXCL8,
MARCHF7, SRSF11, EXOC4, TAS2R14, KLF6, DNAJC5, ELOVL5, THSD4, BBX, NUFIP2, RUNX1, MAP4K4, RPLP1, ESYT2, CERS6, LAMB3, ADAM10, RAD51B, RTN4, SHANK2, TGFBI, PDE4D, TAX1BP1, CTIF, JARID2

Decreased expression (100):
- GAPDH (glyceraldehyde-3-phosphate dehydrogenase)
- TMSB10 (thymosin beta 10)
- VIM (vimentin)
- FTH1 (ferritin heavy chain 1)
- NAP1L1 (nucleosome assembly protein 1 like 1)
- VCL (vinculin)
- FTL (ferritin light chain)
- RPS12 (ribosomal protein S12)
- PDE10A (phosphodiesterase 10A)
- RPS6 (ribosomal protein S6)
- HSPA5 (heat shock protein family A (Hsp70) member 5)
- RPL11 (ribosomal protein L11)
- BRIP1 (BRCA1 interacting DNA helicase 1)
- STC1 (stanniocalcin 1)
- HSP90B1 (heat shock protein 90 beta family member 1)
- RPS8 (ribosomal protein S8)
- POTEF (POTE ankyrin domain family member F)
- OSMR (oncostatin M receptor)
- EIF1 (eukaryotic translation initiation factor 1)
- HSP90AA1 (heat shock protein 90 alpha family class A member 1)
- ERO1A (endoplasmic reticulum oxidoreductase 1 alpha)
- SPTBN1 (spectrin beta, non-erythrocytic 1)
- MCL1 (MCL1 apoptosis regulator, BCL2 family member)
- S100A9 (S100 calcium binding protein A9)
- LOXL2 (lysyl oxidase like 2)
- TANC2 (tetratricopeptide repeat, ankyrin repeat and coiled-coil containing 2)
- MYO1E (myosin IE)
- RPL37A (ribosomal protein L37a)
- NDRG1 (N-myc downstream regulated 1)
- RPL35A (ribosomal protein L35a)
- AKAP12 (A-kinase anchoring protein 12)
- ASPH (aspartate beta-hydroxylase)
- ADAMTS6 (ADAM metallopeptidase with thrombospondin type 1 motif 6)
- FLNB (filamin B)
- GPC6 (glypican 6)
- AKT3 (AKT serine/threonine kinase 3)
- PABPC1 (poly(A) binding protein cytoplasmic 1)
- ATP1B1 (ATPase Na+/K+ transporting subunit beta 1)
- LRRFIP1 (LRR binding FLII interacting protein 1)
- LIMCH1 (LIM and calponin homology domains 1)
- MAP1B (microtubule associated protein 1B)
- KMT2E (lysine methyltransferase 2E (inactive))
- GSK3B (glycogen synthase kinase 3 beta)
- COL6A3 (collagen type VI alpha 3 chain)
- ARIH1 (ariadne RBR E3 ubiquitin protein ligase 1)
- HLA-A (major histocompatibility complex, class I, A)
- MDM2 (MDM2 proto-oncogene)
- UBC (ubiquitin C)
- MACF1 (microtubule actin crosslinking factor 1)
- HSP90AB1 (heat shock protein 90 alpha family class B member 1)
- AGAP1 (ArfGAP with GTPase domain, ankyrin repeat and PH domain 1)
- GBE1 (1,4-alpha-glucan branching enzyme 1)
- P4HA1 (prolyl 4-hydroxylase subunit alpha 1)
- TPT1 (tumor protein, translationally-controlled 1)
- H3-3B (H3.3 histone B)
- EGFR (epidermal growth factor receptor)
- MAP4 (microtubule associated protein 4)
- DST (dystonin)
- TRIO (trio Rho guanine nucleotide exchange factor)
- RBPJ (recombination signal binding protein for immunoglobulin kappa J region)
- HUWE1 (HECT, UBA and WWE domain containing E3 ubiquitin protein ligase 1)
- PRRC2C (proline rich coiled-coil 2C)
- JMJD1C (jumonji domain containing 1C)
- MT2A (metallothionein 2A)
- JUN (Jun proto-oncogene, AP-1 transcription factor subunit)
- INTS6 (integrator complex subunit 6)
- PLOD2 (procollagen-lysine,2-oxoglutarate 5-dioxygenase 2)
- SAMD4A (sterile alpha motif domain containing 4A)
- ANXA2 (annexin A2)
- S100A6 (S100 calcium binding protein A6)
- PKM (pyruvate kinase M1/2)
- HLA-B (major histocompatibility complex, class I, B)
- RBM39 (RNA binding motif protein 39)
- DSCAM (DS cell adhesion molecule)
- SND1 (staphylococcal nuclease and tudor domain containing 1)
- SETD5 (SET domain containing 5)
- TOR1AIP2 (torsin 1A interacting protein 2)
- DCBLD2 (discoidin, CUB and LCCL domain containing 2)
- B2M (beta-2-microglobulin)
- AHNAK (AHNAK nucleoprotein)
- SLC38A1 (solute carrier family 38 member 1)
- IGFBP3 (insulin like growth factor binding protein 3)
- CCNI (cyclin I)
- SBF2 (SET binding factor 2)
- PLEKHA5 (pleckstrin homology domain containing A5)
- CD55 (CD55 molecule (Cromer blood group))
- HMGA2 (high mobility group AT-hook 2)
- YBX1 (Y-box binding protein 1)
- ATRX (ATRX chromatin remodeler)
- EIF4G3 (eukaryotic translation initiation factor 4 gamma 3)
- GRB10 (growth factor receptor bound protein 10)
- IGF2BP2 (insulin like growth factor 2 mRNA binding protein 2)
- COL8A1 (collagen type VIII alpha 1 chain)
- EEF2 (eukaryotic translation elongation factor 2)
- INHBA (inhibin subunit beta A)
- SPARC (secreted protein acidic and cysteine rich)
- FNDC3B (fibronectin type III domain containing 3B)
- SMAD3 (SMAD family member 3)
- HYCC1 (hyccin PI4KA lipid kinase complex subunit 1)
- NF1 (neurofibromin 1)

Gene list: Resveratrol_NCI-H596
Resveratrol perturbation in NCI-H596 cell line (Tahoe Therapeutics)
